# sarcoidosis DOID-11335 human GSE19314 sample 708

Organism: Homo sapiens
Source: Enrichr library Disease Perturbations from GEO
Set type: genes differentially expressed in disease samples or models against controls
Resource: http://www.ncbi.nlm.nih.gov/geo/

Up-regulated or higher (283):
ABHD12B, ABHD3, ACP5, ADAMTSL4, AIM2, ALDH1A1, ANKRD22, APOBEC3B, APOL1, APOL2, APOL4, APOL6, APOLD1, ASPHD2, ATF3, ATG16L2, ATP10D, BATF2, BIRC3, BPI, BTN3A3, BTNL3, C15orf32, C16orf86, C3AR1,
C4BPA, C9orf72, CALHM6, CAPNS2, CASP1, CASP4, CASP5, CAV1, CCR3, CCRL2, CD1A, CD1D, CD274, CD36, CD74, CD86, CDH13, CEACAM1, CENPE, CENPW, CETP, CFD, CHKB-CPT1B, CHN1, CLASRP,
CLEC1A, CLEC4F, CPA3, CPVL, CSF1R, CST3, CTRL, CTSG, CTSL, CXCL10, DACT1, DAPK1, DAPK1-IT1, DHRS9, DMXL2, DNAJC25, DRC8, EFEMP2, EGR2, EHHADH, EPR1, EPSTI1, ERV3-2, ETV7, FAM124B,
FANCL, FAS-AS1, FAT1, FBXO6, FCGR1A, FCGR1BP, FCGR1CP, FCGR2B, FCHO2, FFAR2, FGF13, FGL2, FLJ23865, FRY, FXYD6, FZD1, GASK1B, GBP1, GBP1P1, GBP2, GBP3, GBP4, GBP5, GCSAML, GJB4,
GPR137B, GRB10, H3C2, H3C6, H4C10P, HCG11, HCG27, HDC, HGF, HLA-DMB, HLA-DPA1, HLA-DPB1, HLA-DQB1, HLA-DRA, HLA-DRB3, HLA-DRB5, HNMT, HOTAIRM1, HOXA2, HTR7P1, IDO1, IFI35, IFIT3, IL15, IL15RA,
ITGAV, JKAMP, KCNJ2, KCNJ2-AS1, KCTD11, KCTD12, KLF10, KLF4, KREMEN1, KRT77, KRTAP4-3, LACTB, LAIR2, LAP3, LASP1NB, LINC00189, LINC00537, LMNB1, LOC100132884, LOC100499194, LOC100505971, LOC100507025, LOC100509635, LOC100510495, LOC101928663,
LOC152225, LOC284837, LOC286087, LOC400099, LOC645984, LOC731852, LPCAT2, LRRK2, LTA4H, MAFB, MAN1A1, MARCO, MIOX, MIR4296, MOGS, MPO, MS4A3, MS4A7, MYOC, MYOF, NAPSB, NCEH1, NDC80, NFXL1, NLRC5,
NOD2, NPHS2, NR2E1, NRN1, NTNG2, NUSAP1, OR2B2, P2RY14, PALLD, PAQR6, PARP14, PARP9, PCED1A, PDCD1LG2, PDK4, PIK3R6, PIWIL4, PLA2G4A, PLA2G7, PLXNB2, PNPLA6, POLB, PPFIA4, PPP1R17, PRO1804,
PRORSD1P, PROS1, PRR7-AS1, PRRG4, PSMA4, PSME2, PSTPIP2, RAB24, RBBP8, RBPMS2, RHBDF2, RNASE3, RPS3A, RRM2, RTP4, S100A14, S1PR3, SAMD9, SAMD9L, SCARF1, SCARNA2, SCO2, SERPING1, SESTD1, SFTPD,
SHISA4, SIGLEC15, SIGLEC16, SIPA1L1, SIRAL2, SLC2A6, SLC38A11, SLC7A7, SLITRK4, SMCO4, SMTNL1, SOCS2, SPAG1, SPRY3, ST6GALNAC3, STAC3, STAT1, STAT2, STX11, TAP1, TBC1D12, TBC1D3H, TCN1, TEDDM1, TFEC,
TGFBI, TMEM176A, TMEM176B, TMEM217, TMEM268, TMEM273, TMOD2, TNFSF10, TNNT1, TREML4, TRIM22, TSIX, TSPAN3, TTC16, TUBB2A, TUBB2B, TYMP, UBE2L6, VAMP5, VMP1, VSIG10, VWDE, WARS1, WDR13, XIST,
YBEY, ZNF117, ZNF321P, ZNF322P1, ZNF532, ZNF571, ZNF658, ZNF703

Down-regulated or lower (317):
A2M, A2M-AS1, ABLIM1, ABLIM3, ACP6, ACTA2, AFAP1L2, ALDOC, AMIGO1, AMIGO2, ANKRD20A5P, ANKRD20A9P, ANKRD31, ANKRD36C, ANKRD55, APBA2, ARHGEF34P, ASS1, BAG3, BASP1, BCL9, BDH1, BEX5, BTBD18, BTNL8,
C10orf143, CAMK4, CARNS1, CATX-1, CCDC122, CCDC92, CCDC9B, CCND3, CCNJL, CCR7, CD27, CD3G, CD8A, CD8B, CDA, CDR2, CES1, CHI3L1, CHI3L2, CHIC1, CHRM3-AS2, CLDN20, CLEC12A, CLEC12B, CLHC1,
CMTM2, CNTNAP2, COCH, COL5A3, CRTAM, CTDSPL, CTPS2, CUTALP, CYP51A1, DCHS1, DDIT4, DNAJB4, DPY19L2P4, DSC1, DSEL, DUSP14, EEF1AKMT3, EIF1AY, EOMES, EPHA1-AS1, EVA1C, EXTL2, FAM171A1, FAM222B, FAM241B,
FAM30A, FAM86B1, FAM90A26, FBLN5, FBXL13, FBXL2, FKBP5, FKSG29, FLJ12120, FLJ41455, FLT3, FMNL3, FOS, GAN, GAPDHP62, GCNT4, GCSAM, GIMAP5, GLYR1, GMPR, GNAZ, GNG11, GPRASP1, GRAPL, GSDME,
GSTM3, GUSBP1, H1-3, H2AC11, HACD3, HAVCR1, HCG4, HHAT, HLA-DRB4, HSD17B8, IGHG2, IL24, IL6ST, IL7R, INSC, JAM3, KCNA3, KDM5D, KIAA0485, KIAA1671, KIT, KLHL3, KLRC1, KLRC3, KLRC4,
KLRG1, KLRK1, KRTCAP3, LAPTM4B, LEF1, LEF1-AS1, LGALS2, LGALSL, LGSN, LIAT1, LINC00328, LINC00612, LINC00996, LINC01619, LINC02912, LINC02915, LOC100128729, LOC100129436, LOC100130744, LOC100131541, LOC100132345, LOC100132741, LOC100287407, LOC100289026, LOC100289084,
LOC100422781, LOC100505851, LOC100506071, LOC100506266, LOC100506762, LOC100506831, LOC100506880, LOC100506974, LOC100507397, LOC100507487, LOC100507492, LOC100996286, LOC101927003, LOC101927865, LOC101928001, LOC101928140, LOC101928893, LOC101929549, LOC102606465, LOC257396, LOC284242, LOC400464, LOC400965, LOC648556, LOC652993,
LOC729088, LRRC17, LRRC37A, LRRC37A4P, LRRC69, LRRN3, MAK, MAML2, MANSC1, MAP2K6, MDS2, MEN1, MEST, MGC40069, MID1IP1, MIR570HG, MMACHC, MORC4, MSANTD3, MYL9, MYO16, NCR3, NCR3LG1, NELL2, NFE4,
NOG, NRCAM, NT5C3B, OCM2, OR2A4, OR2A7, OR2A9P, ORM1, OVGP1, OXNAD1, PAQR8, PASK, PATJ, PAX8-AS1, PDCD2L, PDGFA, PF4, PI3, PIGL, PJVK, POMZP3, PRAG1, PRO0471, PRO2214, PRR4,
PTPRK, PZP, RASGRF2, RDM1, RFLNB, RGCC, RLN2, RNF144A, RNF157-AS1, RNF182, RPS4Y1, RTTN, RUBCNL, RUNX1-IT1, SCGB1C1, SCML4, SESN1, SGCE, SH3BGRL2, SIGLEC1, SIRPG, SIRT4, SKAP1, SLC16A10, SLC18A2,
SLC18B1, SLC35G1, SLC35G2, SLPI, SMIM3, SNHG17, SPECC1L, SPOCK2, SPP1, SRRM5, SRXN1, STX18-AS1, STYK1, SWINGN, SYCP2L, TAS2R14, TAS2R50, TBCCD1, TCEA3, TCEAL2, TENM1, TGFB1I1, THEM5, TIMD4, TLCD3A,
TMEM14A, TMEM252, TMEM45B, TMEM97, TNNC2, TP53INP2, TP53TG3B, TRAF3IP2, TRAV12-2, TRAV8-3, TRBV25-1, TRIM6, TRPM6, TSGA10, TSHZ2, TTTY10, TUBB4A, TXK, USP18, USP53, UTS2, VSIG1, VWA8, XK, ZC3H12B,
ZCCHC18, ZDHHC11, ZFP14, ZNF154, ZNF177, ZNF204P, ZNF252P-AS1, ZNF304, ZNF354B, ZNF467, ZNF483, ZNF485, ZNF549, ZNF630, ZNF662, ZNF90, ZP3

Study: GSE19314
